Organism: Homo sapiens
Source: BioGRID ORCS
Library: Avana (CRISPRn, knockout, Cas9)
Format: Pool, negative selection
Genes scored: 17670
Analysis: CERES
Hit criterion: Score.2 (FDR) < 0.05
Study: Meyers RM (2017), PMID 29083409

Hits (1792):
RAN, RPL37, CDC123, DPAGT1, RPL12, EEF2, FAU, ATP6V1B2, RPL4, RRM2, RPL23, PSMB3, MED30, PSMD7, RPS6, RPL9, YRDC, RPS13, PSMA3, BUB3, ATP6V0C, PSMD14, SARS1, POLR2L, RPS11,
CDCA8, CCND1, WEE1, POLR2J, RPL11, EIF2S1, DBR1, VPS25, ETF1, SPC24, PRELID1, RNPC3, KIF11, RRM1, CDK7, RPS20, RPL10A, TXNL4A, WDR43, AIRIM, FARSB, CDC45, SF3B4, PSMB4, PSMA1,
HNRNPK, SOD1, SRSF7, SNRPE, RPS8, SNRPB, SNRPA1, NIP7, SS18L2, RPL35, SNRNP200, RPLP2, RPL32, ATP1A1, POLR2E, RACK1, TUBB, COPB1, ATP6V0B, RPL7A, PSMA5, FBL, RPS15A, MYC, RNGTT,
RPS29, RPS3, PLK1, ZPR1, INTS9, RPL7, SYS1, BRAF, NUDT21, HYOU1, KPNB1, MASTL, SOX10, RPL18, TXN, RPLP0, UBL5, UTP15, ALG2, MMS22L, EIF3G, GEMIN5, NFS1, CDC20, SNRPD1,
SRSF2, ATP6V1F, NEDD1, PSMA6, EIF3E, RPL24, RPL27, CCT4, TRMT112, WDR82, SOD2, RPS9, RPL17, PCNA, CHAF1B, U2AF2, POLR1C, ATP6V1G1, PAFAH1B1, LRR1, ATP6V1A, TBC1D3C, RPS19, UTP4, RPL18A,
POLR2C, ZMAT2, SF3A1, DYNLRB1, RPL8, ORC6, DAD1, SLC39A7, NUS1, TERF1, RPS16, RSL24D1, CDC23, RAD21, RPL27A, CDC16, SF3B5, CRKL, NOP16, CDC7, GINS2, RPL31, RPL14, CHEK1, SFPQ,
HSPA5, RBM8A, SMC2, RPS3A, HEATR1, ELOB, ELP5, RUVBL1, NELFB, SNRPF, POLR3K, USP5, ARMC7, DDX56, EIF3F, SBDS, RPL15, POP5, GINS1, EEF1A1, NCAPD3, RPL23A, HSPE1, TAF8, ESPL1,
NCBP2, POLR2I, DDX49, LUC7L3, RBM22, EXOSC8, BIRC5, GRPEL1, POLR3A, EIF3H, WDR74, CDK1, GTF3A, RPL19, CENPW, KTI12, CCNA2, DONSON, RBM25, LSM2, SDE2, CHMP6, DNAJC17, TINF2, RPS17,
DPH3, MDM2, PDRG1, SEC61A1, TAF5, RPL36, CCT3, HAUS1, RFC3, RPL6, NACA, CDC27, RPS14, SRSF3, RPS25, QARS1, MED11, SAP18, SF1, DTYMK, EIF6, CFAP298, AARS1, RPS28, CDC5L,
KIF23, NIFK, TBCB, BUD31, EIF5, TIMM10, RABGGTB, CIAO3, SEPHS2, RPS27A, RRN3, DDB1, LTO1, TAF1C, H3C15, EXOSC6, RUVBL2, XRCC6, ST20-MTHFS, CARS1, SNRPD2, PDCD2, RPP40, EIF3A, WBP11,
CDT1, INTS3, CNOT3, RPL26, SBNO1, NCAPG, DUT, DHPS, PCBP1, RPL3, SF3B3, VCP, TCP1, MED1, OSGEP, PPP6C, SNU13, RBBP6, SF3B1, PCF11, DNM2, RPS23, EIF4A1, TAF6, PFDN2,
HINFP, HAUS5, COPB2, THAP1, ANAPC4, NSF, MAK16, XPO1, PSMA7, UBTF, POLR1F, BRF2, PAK1IP1, POLR2D, EIF3M, NUP93, RPS24, WDR75, SMU1, ZNF830, HNRNPU, ZNHIT2, RPL13, PSMG4, FERMT2,
POLD3, CIAO2B, NDC80, MTBP, TERF2, SAE1, TUT1, CDCA5, CTCF, DDX41, IMP3, DCTN5, YARS1, PPWD1, PSMC6, MIS18A, SAP30BP, MAPK1, USP7, PRPF38B, SSU72, PRPF19, SMC4, PSMD3, CCDC86,
DDX24, PRPF38A, UBE2N, PSMG3, DTL, PHF5A, SUPT5H, PPP1R2, CLTC, RPP30, RPAIN, PPP2R1A, TARS1, POLR3H, RPS12, POLR1A, YKT6, RPSA, NUP43, MAT2A, NAPA, PYROXD1, SRFBP1, GSPT1, THOC3,
PUF60, PSMD6, SMN2, AFG2B, SMG1, INTS11, SRBD1, RPA2, NOC3L, TBCC, ANKLE2, UBE2M, VHL, RPP21, IPO7, RPL5, SF3A2, HSPA9, MVK, CSTF3, LONP1, RBM39, TRAPPC8, RABGGTA, CHMP2A,
SART1, PABPN1, LCMT1, COPA, PSMB2, CCNH, DUSP4, SLU7, CNIH4, GTF2B, TRAPPC4, EIF1AD, SUPT6H, PCBP2, CPSF4, EIF3I, TSR1, MDN1, COPS5, INTS4, SNRNP25, CHORDC1, PRPF8, RACGAP1, TAMM41,
ARIH1, VPS28, DYNC1I2, POLE2, MED6, TBC1D3H, TNPO3, CIAO1, RRS1, SNAPC1, NVL, PSMB5, EIF2B3, SNRPC, TONSL, TOP2A, SNAPC5, NMT1, LYRM4, KRR1, MARS1, CACTIN, ZBTB11, TSG101, SON,
TIPRL, EIF3CL, PRPF31, CHMP4B, NPAT, EBNA1BP2, RIOK2, EXOSC4, DDX10, AK6, PSMA2, WDR25, GPN3, SPCS3, TOMM40, GPN2, PMF1, WDR77, RMP64, CHERP, POLR2B, CSNK2B, NUTF2, EIF4A3, SNRPD3,
ACTR2, CKAP5, PHB1, PPP1R12A, INTS5, POLR2K, TTC27, WDR18, DDX55, URI1, GARS1, TAF7, RPS2, NUP88, CIAPIN1, RNMT, DDX42, TBCA, NOL10, EEF2KMT, VMA22, GUK1, CLNS1A, TPX2, CPSF1,
DHX33, TMED7, NOP56, ACTL6A, HMGCR, BANF1, ELP1, KARS1, ARCN1, GINS3, COPS6, YARS2, IK, MTOR, CHAF1A, RPN1, TTC1, THOC1, AFG2A, MED17, HNRNPM, FCF1, MTREX, NOL6, ROMO1,
DHX37, DHX8, TOMM22, NCAPG2, PHB2, SRP14, HNRNPC, ANAPC11, PSMA4, GTF2A2, EXOSC3, PMPCA, ELP3, SMC3, EIF3B, PMPCB, PSMC5, RGPD6, ARGLU1, PSMD2, CEP43, ATP2A2, EIF2B2, PSMB6, WNK1,
CHD4, TUBGCP2, ARL2, SPOUT1, PRIM1, INTS7, FMC1-LUC7L2, UTP3, FOXD4, NXF1, BRF1, SPC25, NHP2, CENATAC, CRCP, COG3, NOC4L, PPP4R2, DR1, SNIP1, GINS4, PRMT1, KIN, CHMP5, SNRNP27,
PDCD11, MAD2L2, AAMP, MRTO4, DYNC1H1, PDCD6IP, PAM16, STRAP, MIS18BP1, SNAPC3, RPL34, ANKRD20A2P, RIOK1, PFDN1, GTF2H1, ELOA, POLR3B, PTPA, SNAPC2, HARS1, RPL28, BUD13, SF3A3, BRD4, SEC61B,
LETM1, CDC6, MED19, UBR4, HNRNPH1, IARS1, MNAT1, THOC7, PPP2CA, PPA1, RPLP1, PSMD12, PLA2G10, CENPK, TMEM258, PELP1, SDHB, ALDOA, AQR, PSMD13, INTS12, URB1, ERH, RFT1, SHQ1,
RPA1, H2BC11, INTS6, EIF3D, SRP72, SRP19, RPL17-C18orf32, NOB1, TRAPPC1, USP36, NOL9, SSRP1, CTDP1, CCNB1, NUDC, NFYC, SART3, RSL1D1, NCBP1, RCOR1, CCT2, DHDDS, XRCC3, FAM86B1, SMG6,
ACTR8, EXOSC10, RPS18, TRIAP1, PSMC3, ESF1, RPE, MRPL49, BYSL, COPS8, LSM8, GMPS, KIF18A, H3C13, PSME1, GFER, CAPZB, MED9, PDAP1, UBE2D3, XAB2, PSTK, ISCU, RCC1, WDR1,
SF3B2, PFDN6, RPAP1, TEX10, PSMD4, HMGCS1, RPS15, FBXO5, VPS13D, XRN2, PPP4C, MED26, TAF10, KRI1, MCM5, MCM4, NOTCH2NLA, CCS, TRNT1, PPP6R3, EPRS1, NOL7, MED22, CEP131, GTF2E1,
NOP58, RBBP8, CDAN1, SPCS2, PPP1R7, MUS81, SRP54, GPX4, RNF4, MED8, SGO1, FAM25G, UTP23, NAA50, EXOSC2, POLE, CMPK1, HAUS3, AURKB, EEF1G, CUL2, NUP133, POLR1H, ZNF407, DMAP1,
UBE2C, PWP2, MCM2, MVD, DENR, IPO9, RBM48, TELO2, PELO, POLR2F, DHX15, PRC1, RBM17, GRWD1, TLN1, TIMELESS, SMARCB1, CDK9, ZMYND8, HSPD1, POLR3E, PTK2, DCLRE1B, NELFA, INCENP,
RBBP4, TANGO6, MED28, NEDD8, UBE2I, SNRNP70, FXN, RPS7, UBC, MCMBP, VIRMA, EP400, PPP1R8, ZNF217, TICRR, RPA3, HIRA, NARS1, MPHOSPH10, ZBTB35, ISY1, VARS1, THAP11, NUBP1, PSMG1,
HYPK, GPN1, UBA2, ADSL, SEH1L, MITF, KANSL3, DARS1, BORA, POLR2A, UFD1, RAE1, RFC2, HAUS6, ATP6V1E1, SCFD1, ANAPC2, CYB5R4, BMS1, TOP1, CDC37, PRPF6, FEN1, COX17, GMPPB,
UTP20, GLE1, NUF2, NLE1, POLR1B, GTPBP4, MSTO1, NFYB, SACM1L, RPL38, EIF2B5, YJU2, ZNG1B, PSMB7, BIRC2, DDX51, RBM28, GAPDH, SURF6, EIF2B4, EPN3, CENPH, ELP6, TRRAP, DCTN6,
PSMD8, DDX27, MARS2, CTU2, NDUFA6, AP2S1, CDK2, SGF29, TPT1, BRD2, ALG11, BUD23, PSMD11, SDHD, TSEN54, VPS41, NEDD9, DDX54, CSTF1, XPO5, PRPF4, TCOF1, CHCHD1, DDX47, YPEL5,
COP1, SRSF1, RPF1, GGPS1, ANAPC5, HAUS4, IRF4, SRSF11, EMC3, NSMCE3, H2AC4, NUP205, ANAPC15, PSMD1, RRP12, PPIL4, SNW1, WDR5, CPSF2, WDR7, DNAJC8, POLR2G, RBBP5, BUB1B, PGD,
NCAPH2, RRP15, NAF1, PRPF3, CDC42, MRPS23, POLR1E, EXOSC1, PKM, FGF10, TRAIP, ZNF207, MRPL21, BOP1, MST1, ACD, NMD3, DDOST, 729574, CCT7, CRNKL1, VPS51, TFIP11, NOP2, SLC7A5,
PSMB1, XRCC5, POLR2H, RPL13A, ALG14, RRP7A, MAU2, FBXO28, TARDBP, TKT, TGS1, MCM7, DHFR, BRCA2, POTEG, HDAC3, PPP1R11, UTP11, SLC7A6OS, POLA2, ILF3, SOX9, NPB, EIF1, POLD1,
TTI2, KAT5, NAT10, GPS1, GJA3, PDS5A, UPF1, HAMP, HSPE1-MOB4, PXN, BARD1, NOP9, SRSF10, WDR70, WARS1, TICAM2, MBNL1, UBA3, DDX11, FARSA, KAT8, SNUPN, NELFE, RAB7A, INTS1,
STX5, CDK6, NUDT4, NMNAT1, SASS6, TMED8, ORC1, RAB6A, ECT2, NPIPA1, AKIRIN2, NRDE2, U2SURP, PPME1, PRMT5, ST20, GSTT2B, PRELID3B, COX7C, DLG1, GLRX5, ABCG1, CFLAR, EIF5A, UQCRFS1,
ZNHIT3, NHLRC2, ALG1, RBM14, ISG20L2, TPI1, HMGB1, PPP1R15B, RUMY2, RPS5, SREK1, IMP4, MRPL57, WDR12, WDHD1, COPE, CCDC59, INTS2, MED29, DHX9, WDR55, DCTN2, MRPL33, DDX20, ILF2,
CTR9, ELOA3BP, ELL, PFN1, NOL12, EXOSC7, ARGFX, EIF2S2, MED23, COASY, MAP2K1, U2AF1, JAZF1, PABPC1, H2AC20, OR2T3, PSMC2, SEC13, SMG5, RPN2, CENPN, MMS19, YY1, AFG3L2, H2BC4,
KRTAP5-7, MCM3, TRAPPC3, MRPL4, MOG, WDR3, PPP2R2A, TSEN2, MZT1, RBAK-RBAKDN, BRIX1, GEMIN6, MAP2K2, THOC5, ZNF559, SLC25A3, MRPL16, CHCHD4, MED4, SEC16A, RMND5A, LSG1, KRTAP4-2, RPTOR, SPATA31A6,
SETDB1, IPO11, NKAPD1, MRPL14, SNRPG, GTF2A1, RBM19, LSM7, MYBBP1A, SUPV3L1, SERBP1, YAE1, OSTC, TAF4, PAF1, SPTSSA, DBF4, PALB2, NSA2, MRPL28, GTF3C1, NIPBL, PPAN, RHOQ, CDC73,
ICE1, NFRKB, CENPE, FOXM1, NOM1, TOPBP1, SMNDC1, NRBP1, ANLN, BRK1, SRSF6, NUMA1, ZMAT5, MRPS21, NOP10, OR4F4, HEMK2, UFM1, ELP2, CDIPT, GGTLC2, ZNF676, CYCS, RPL37A, RNPS1,
GTF2E2, SNF8, DIS3, SLC35B1, NBPF3, YBX1, CFL1, ECD, ANKRD18A, KCMF1, MRPL53, AHCTF1, RPAP2, PIK3C3, MED18, ASF1B, PES1, YTHDC1, PLK4, NCAPD2, ATP5ME, UNC50, OR1J1, EIF4E, LINC03124,
USP10, AURKA, LRPPRC, PHF12, TIMM13, ZSCAN20, EFTUD2, ACTR1A, GALP, COQ4, MED27, TPR, AHCYL1, NUP54, DDX19A, SDC1, PHAX, ABCF1, EIF4G1, TUBA1C, VPS33A, THG1L, NOP14, SUPT16H, CINP,
GPI, CCT5, TFRC, TOMM20, STIL, RNF168, NUP98, DNAJC9, COQ2, GEMIN7, NDE1, NPLOC4, EMC7, CENPC, DCTN3, HECTD1, TTK, ATP5MF, ATR, IFITM3, MFAP1, MOCS3, NOPCHAP1, CRTC3, ACO2,
CWC22, PPIH, ABHD11, PI4KA, TRA2B, POLR3F, H2AC12, ALYREF, SDHC, EMC1, SMARCE1, TAF2, PTMA, TPP2, EFL1, ZEB2, SEM1, NUP214, SUGT1, H2BC6, SRRM1, USP8, WASHC3, MRPS6, WDR48,
RANBP2, TSPYL1, TMA16, POC1A, DDX46, FNTB, TAF1D, CPSF3, POLR3D, NUP85, ACTR6, PTPN23, PREB, CMTR1, MRPL10, SETD1A, H2BC13, RPL30, CFD, RARS2, METTL3, KLC2, KEAP1, MAX, RNF8,
NUP160, MED13L, CCT6A, DOLK, PRPF40A, MAPK6, PGAM1, GTF3C6, TMX2, VPS37A, RNF20, CNOT2, EEF1B2, TYMS, H2BC18, RBM42, ALG1L1P, SLC38A2, ANAPC13, MEPCE, NRF1, MRPS11, BUB1, PAXBP1, H3-3A,
FAM229A, TMED2, SNRNP35, RNF40, ITGAV, DPH6, NR2C2AP, CTNNBL1, SCAP, LIMS1, VMA12, NBPF11, MAPRE1, CCDC174, RPIA, RAD9A, METTL16, UPF2, MRPL2, RPAP3, RPP14, DNTTIP2, ZNF574, GTF2H2C, NSMCE1,
SNRPB2, DDI2, SMC5, UXS1, CDC26, PRKRIP1, USPL1, PPIL2, ZNF442, MED24, ELP4, DDX18, ERCC2, TTC4, VMP1, PRRC2A, ZFC3H1, TSPYL5, OTOP1, TUBGCP5, VPS35, ZNG1E, OR7D4, KDM2A, WDR73,
LSM3, PTPMT1, SKA3, BANP, TTI1, RCL1, RAD51C, CEBPZ, ARL6IP5, HARS2, NOLC1, PNN, KIF2C, CLSPN, DICER1, MED10, NDUFB4, PPA2, CENPT, MRPL27, NDUFAB1, RTF1, IPO5, TFAP2C, GBF1,
PCID2, OR2A1, POP1, ATL2, AKR7A3, CYC1, NOL11, TUBG1, CCNL1, CDC40, NEMF, TUBB8, ZNG1C, AQP7, MRGBP, PSMD9, DNAAF10, FNTA, FBXW11, BCCIP, ATXN7L3, GAR1, FAM32A, UQCRC1, TBL3,
SEC61G, NAGLU, NUBP2, BOLA2, NDUFA2, KIFC2, RPL36AL, GOLGA2, MED20, YJU2B, RPL7L1, RPF2, PDCD6, HEATR3, PDCD7, NPM1, PPCDC, IPO13, PPIA, LTV1, BPTF, NDOR1, CTDSPL2, EMC4, BRCA1,
TADA1, BTF3L4, SRCAP, MRPL12, DHX16, UBE2L3, FIP1L1, ACTR10, NDUFS3, DNAJA1, CSE1L, TAF12, ATP5F1D, RNF14, REV3L, ATP5F1B, OR4F21, TSFM, KANSL2, EIF2B1, GEMIN4, MRPL38, ATP5F1E, PPARGC1B, UBQLN1,
AP2M1, RPL41, STX18, ZNF254, TACC3, GNL3, INO80B, PWP1, TADA3, SLC25A28, SRRM2, NAA25, STAT5A, SNRNP40, MED21, GLRX3, RANGAP1, CENPA, DDX6, LSM4, NDUFB6, AIP, ZCRB1, TMF1, POLR1G,
PLRG1, NAA15, CCT8, GNL2, PC, H2BC14, MRPL43, ACTR5, MRPL15, C1orf74, TOP3A, RFC5, RTCB, NAA30, DRAP1, OIP5, CHCHD2, SENP6, NAPG, TM7SF2, COX6C, GET3, GOSR2, LTB4R2, E2F6,
WASHC5, PDE12, MAIP1, BAP1, RPS21, AASDHPPT, OXA1L, RAD51, RAD17, ACTB, JMJD6, CXXC1, GOLGA6A, PFDN5, ISCA2, PPM1D, CUL1, COA7, C8orf33, RAD51D, ANAPC1, ILK, PPM1E, PPP1R10, SUMO2,
CHMP7, NCKAP1, FNBP4, TTF2, UQCRH, PIK3R4, COG1, RICTOR, ABCF2, ING3, TUBGCP4, DCAF15, CFDP1, RFK, HLA-C, ZNHIT6, ZC3H8, URM1, CHKA, KRABD5, EIF4G2, UBFD1, CASC3, H4C12, ABT1,
HSP90B1, TRIM49C, USF2, FAF2, SYMPK, COQ7, TAF1B, LSM12, INO80, MRPS16, GTF3C2, ZNF492, OSBP, SCNM1, GTF2F2, EXOC8, SFSWAP, NASP, ATRIP, DDX21, MED7, SIN3A, OR4N2, DERL2, KAT7,
CLP1, MBTD1, PPP1CA, PNPT1, KLHL11, TFDP1, ZNF382, MRPL39, NGLY1, PCMT1, SNX22, MEX3A, UGCG, TAF3, KIF18B, MANF, RPRD1B, GYS1, MRPL34, HOXC10, ARMC5, SYF2, DOLPP1, EIF3J, RBX1,
GOLGA8K, COG8, DNAJC13, COG2, DIMT1, TUBA1B, PYM1, UROD, TOR2A, NUP62, COX15, COPS2, UFL1, COX18, PIM3, CWF19L2, H2AC18, MRPS35, MRPS18A, MRPL41, MICALL1, SLC3A2, ZCCHC9, NDUFA5, TSLIG3B,
RAD52, DPF2, NUP155, UQCC1, SNAP29, INTS8, METAP1, GFPT1, PMVK, LAMTOR2, STN1, TEDC1, MRPL36, ZC3H18, HSCB, AHCY, TRAF2, ICE2, TUBGCP3, MAP3K7, MRPS24, MED15, ARHGAP11B, STRN, POT1,
IFNLR1, TSEN34, COMMD8, MAGOH, PPP2R3C, RPS19BP1, NDUFS5, RIC1, GTF2H4, DDX59, POP7, COPS4, SETX, MRPL32, CYP2A13, LMOD3, MRPL44, TIMM22, RBM4, CWC27, COX5B, H2AZ1, UPK3BL1, DSN1, COMMD3,
PSPC1, RRP1, NDUFAF7, CDK11A, BCAR1, TEAD4, BDP1, GGT1, MTRNR2L8, ADNP, SUPT4H1, MINDY2, PSMG2, ARL4D, ARF6, RINT1, SEC63, NUP107, SLC71A2, STON1-GTF2A1L, NCOA4, ZBTB17, H2AC13, STIMATE-MUSTN1, EXOSC9,
ARFRP1, TBCD, FRG2, GON7, OR2T5, ANKRD10, CSNK1A1, HNRNPL, CCNK, EEF1E1, MTPAP, ZNF763, XYLT2, UBXN4, SLC39A10, EWSR1, EML2-AS1, MRI1, MRPS12, ELL3, PPM1G, CS, COX5A, MRPS9, LINC02875,
GPR61, GFM1, C19orf53, THAP12, ABCE1, TNNT2, PDCD5, GTF3C4, DDX23, PSMC1, DPY19L2, TFAP2A, FITM1, YEATS4, TARS2, DIDO1, SUGP1, GRB2, LCE1C, TFAP4, CDK4, TGIF2-RAB5IF, FAM89B, HJURP, UBA5,
TIMCC, EXOC3, RTTN, FADD, TSC22D2, PRAMEF5, SECISBP2L, AATF, SNAPC4, ENKD1, VCPIP1, SERF2, NUCB1, ZNF14, MSRB1, UQCRB, PNKD, CLTB, MLST8, ITGA9, MRPS26, KNG1, DPY30, MRPL18, KRTAP10-9,
ATP6V1H, RBMXL1, PDCL, EIF4B, ESS2, TBP, VPS18, NOL8, DGCR6L, OBSL1, UQCRQ, UCHL5, KNL1, TIMM23, MRPS34, UGT1A4, HNRNPUL2, RPS10, PALM2AKAP2, NAE1, KRAS, ATP6V1D, PGS1, METAP2, GNB1L,
PCSK9, NPIPA5, BCLAF1, FAM110D, COPG1, NFKBIE, ILRUN, DPM3, INS, EP300, DIAPH3, NDUFA8, KCNK12, MRPS18B, RTRAF, ZNF253, SRPRB, SAMM50, MICOS10, ATP5F1C, GNPNAT1, DPM2, SNAI2, LAMTOR4, TIMM44,
IPPK, OR11H1, AP1G2, SLC25A18, NDUFA10, FARS2, FPGT-TNNI3K, MIPEP, TAF6L, C1QTNF4, SLC4A7, UBAP1, EPC2, SAMD4B, EMC2, DDX1, MEN1, DDX5, NDUFA11, NUCLEOLIN, JPH4, CENPX, DRG1, DOHH, BRAT1,
ERCC4, CDK19, SCYL1, UQCC3, TXNRD1, LSP1, SH3GL1, POLR3C, RAC1, PTAR1, LENG8, UBR5, PTCD3, CCNL2, MAD2L1BP, PCOLCE, CIT

Screen: Cell-essential genes in Malme-3M
To identify gene hits at an FDR < 0.05, ORCS estimated FDRs for the CERES Avana dataset using customized gold-standard positive and negative sets of genes. The custom positive set included genes essential in at least 90% of cell lines in both the CERES Avana dataset (PMID:29083409) and the 10 lines included in Bertomeu et al. (PMID:29038160). The custom negative set included genes essential in zero cell lines from one of the two datasets and in <=10% of the other dataset.
Cells: Malme-3M (Melanoma Cell Line)
Setup: Timecourse, 21 Days
Phenotype: cell proliferation
